Organism: Homo sapiens
Source: Enrichr library HDSigDB Human 2021
Set type: gene signatures collected for Huntington's disease research
Resource: https://www.hdinhd.org/

Genes (226):
HLF, ZFP91, NDST3, PPARGC1A, ITPKA, DGKZ, SCAF11, AP1G1, FHIP1B, ZFP36L1, IGHV1-24, IGHV1-45, WDFY3, AMPD2, IGHV1-38-4, BPGM, IGHV1-69, KIF5B, GMFB, FMR1, SYT1, HBA1, SLC15A2, SBK1, CAP2,
FERMT3, SLC4A4, IGHV1OR15-1, TENM1, TUBA8, SLC12A2, RMDN3, RGS16, STOM, XPR1, KITLG, TRPC3, ATRX, ADCY8, H2AC18, IGFBP5, GALNT7, KCNMA1, IGHG3, ELAVL1, SLC20A1, HIPK3, DDX6, NAA15, RORC,
GABRB3, H3C14, FAM117A, TBL1Y, PXN, KLF7, ATL2, IGHV1-69D, MIB1, HSD3B7, QKI, DCAF1, H3C13, NR2C2, IGHV1OR15-9, PTPRR, WNK1, GCNT2, MYBPC3, NLK, KCTD1, TOP2B, CPD, GABRB2, HSPA5,
GRIA1, CREG1, FAR1, PREPL, CAB39L, STEEP1, ACAA1, TAOK1, ATP11C, IGHG1, THY1, GRIA4, PHF10, DHCR24, SLC25A30, TH, CLSTN2, PUM1, CUL7, KCTD12, CCK, WWP1, FAM107B, TPR, H3C2,
IGHV1-46, WDR12, PTAFR, MAL, BRD4, IGHV1-69-2, NEK4, STK17B, PALM2AKAP2, RGS5, CAMK4, CBARP, TFPT, MAPK8, PTPN11, TBL1X, RPRD1A, IGHV1-18, TTC39B, AGO2, GRIA3, CD24, ATP2B2, PPP1R16B, PLVAP,
ATP8A1, GP1BB, COL18A1, ERAS, SRF, DOC2B, WASHC2C, TMEM47, SPAG5, CCND2, MARCKSL1, RORA, IGHG2, MAP2, H3C15, ARHGAP5, SLF1, BCAR1, IGHV1-2, NNAT, NAB2, LPGAT1, EDNRB, CNTF, NKX2-3,
IGHV1-3, EOMES, ID4, ZMYND8, WASHC2A, CITED4, ARID4B, FGF1, PCMTD1, CYP2D6, HBA2, CYP2D7, EIF3A, HCN1, IGHM, KCND2, IGHV1OR21-1, MTSS1, KCNB1, FEM1B, PTPN4, GDF10, MALAT1, LINC02210-CRHR1, KALRN,
H2AC19, KIF1C, CRHR1, ADAM23, RELL1, WNT9A, LMCD1, KCNIP4, IFT122, HSP90B2P, HSP90B1, BIRC8, MIDN, XIAP, GRK5, PRKG1, COG1, FUT9, TSPO, CABP7, CD151, EXTL3, CRIM1, GPRC5B, RPIA,
HDLBP, PLCB1, CAMK1D, SEMA7A, SMARCA4, SYNE2, DUSP1, IGHG4, ITGB5, KCNIP1, ECE1, SREK1, GNAS, H2AC20, SRGAP2, HSPA4L, IPO5, IGHV1-58, IGHV1-8, ZDHHC14, ACRBP, RCC2, HSD17B11, STX4, TRIM2,
PLCB4

Gene list: Genes Down-Regulated In Expression In Cerebellum Of 11 Wk SCA1 Spinocerebellar Ataxia 1 Mice GSE2867
Study: GSE2867
